GABRG3
Homo sapiens, Harmonizome dataset LINCS L1000 CMAP CRISPR Knockout Consensus Signatures

gamma-aminobutyric acid (GABA) A receptor, gamma 3. This gene encodes a gamma-aminobutyric acid (GABA) receptor. GABA is the major inhibitory neurotransmitter in the mammalian brain where it acts at GABA-A receptors, which are ligand-gated chloride channels. Chloride conductance of these channels can be modulated by agents such as benzodiazepines that bind to the GABA-A receptor. GABA-A receptors are pentameric, consisting of proteins from several subunit classes: alpha, beta, gamma, delta and rho. The protein encoded by this gene is a gamma subunit, which contains the benzodiazepine binding site. Two transcript variants encoding distinct isoforms have been found for this gene. [provided by RefSeq, Aug 2012] (NCBI Entrez Gene Database, 2567)

Link: https://ncbi.nlm.nih.gov/gene/2567
Set type: gene perturbation
Association: gene-gene associations by differential expression of gene A following perturbation of gene B
Measurement: gene expression by L1000 assay

Increased expression (250):
HERPUD1, BMP4, PRDX2, RPA3, DNAJA3, GATM, CPVL, TMEM158, TFPI, CD36, PECR, IMPA2, BEX1, GGH, CD200, ASCL1, KRT1, TFF3, SLC47A1, HS2ST1, DCK, LMNB1, POLE2, TMX1, COMMD8,
ITGAE, SPINK2, TYRP1, ALDH1A2, CA2, ARG1, TMEM126B, KHDRBS3, HOPX, ANXA6, SRC, DHFR, HPGD, RNASE6, RXYLT1, CXCL14, TSPAN5, RAPSN, NDUFB6, CDCA4, CNN3, PLPBP, CLEC2B, CLC, SDC2,
SERPINF1, PLOD2, CLCA1, BMX, FGFR3, TMEM47, PLSCR4, LTBP1, FAM162A, MAP7, FABP7, NRGN, KRT10, TMSB15A, RUBCNL, KRT2, HAL, SLC5A6, NDN, SELENOF, FABP5, CGRRF1, SKAP2, FKBP1B, GINS1,
PCK1, FASN, DCXR, EIF5A, TIMM8B, ASRGL1, MAP2K6, WASHC4, APIP, CD300A, SIVA1, S100A7, SLC17A3, ACADM, CYB5A, GPR37, HADHA, BCL11A, MAD2L1, GUCY1B1, DNASE1L3, HPF1, RNF130, TEX30, HSPA13,
TFDP1, ITGB3BP, ESR1, ASH2L, BIRC5, PRKACB, TXNDC9, GUCY1A1, ZNF274, CASP1, FOXF1, SPARCL1, SELENOW, SLC26A2, ADORA2B, DNMT3A, UGT2A3, RNASE1, PSRC1, PRKAR2B, CD84, SLC35A5, TMEM38B, HS3ST1, CST3,
GJA1, FADS1, UGCG, BCL2, ILK, CCKBR, GCA, HP, RSL24D1, LST1, RBM3, NDUFA6, OLFM4, HILPDA, SATB2, GLO1, HSDL2, DPYD, PRR7, INSIG1, SUB1, ZNF175, RAB25, TSPAN6, TACC1,
TSPAN12, FGL2, GOLT1B, SNRPG, PRKD3, PLN, ATF1, IRF8, IDH2, SELENOP, BBOX1, MPZL2, AGT, SAMSN1, ANKRD46, PNMA2, SDHD, RMI1, TPGS2, SRP9, DNMT3B, RAB27A, PCLAF, CCNE2, H2AZ1,
OIP5, LGMN, HCRTR1, TPRKB, FSTL1, COPS4, SPINK5, PLPP3, AKR1B1, CDKN2C, KCNE4, HBD, SNRNP25, RLIG1, LORICRIN, QKI, EDN3, CLCA4, NEIL3, ZG16, SERPIND1, FCER1A, KRAS, DLGAP5, MDFIC,
SERPINI1, LRRC40, CA14, VBP1, ICMT, ENPP4, SALL2, MS4A3, C1orf174, ARL6IP1, OVGP1, ATP5MG, MREG, CD302, PPA2, PPP2R3C, RNASEH2A, KLRB1, GNG10, LYN, CEP43, EIF2S1, S100A12, SPIN1, BTNL8,
NDUFB1, CD59, PSMD10, PITX3, UFL1, RBX1, HNMT, LY6H, NUSAP1, GRAMD1C, ABHD10, RCN2, ZCCHC10, CRYL1, TDP1, MAGT1, HMGN5, TMBIM4, ANP32E, RPRD1A, ERLIN2, AQP1, CNIH1, HMGB3, MBL2

Decreased expression (249):
HSPA1A, CYP1B1, GPRC5A, TM4SF1, KRT14, MET, CDKN1A, PEG10, KRT7, LGALS3BP, SEMA3C, KRT17, MX1, ASS1, PLXNB2, PTGS2, MVP, ASNS, LAMC2, AKAP12, FIS1, IRS2, TM9SF3, LAMB3, IFI27,
GOLM1, TPD52L1, GSTP1, TIPARP, CXCL5, TSPAN8, MAGEA3, S100A11, INPP4B, UCP2, IER5, INHBA, HSPB1, HSPH1, DNAJB2, CCN2, SMAD3, IL6, SIK1, TACC2, IL1B, MYOF, CXCL2, HMOX1, ALDH3B1,
PRAME, SPR, CRYAB, BIK, TNFRSF10B, POLDIP2, TIMP1, JAG1, TPM2, APOD, TFPI2, IRS1, DNAJC2, ZBED2, AQP3, ARHGEF3, MT1X, AKR1C2, CARMIL1, KLHL41, IFIT1, MSMB, BMP2, CFB, PTHLH,
JUNB, NEDD9, IFI44L, CXCL13, DSP, CKM, MAGEA12, TNFSF10, KLHL24, ACSL1, DNAJB1, IGFBP6, ABHD4, CRABP2, ARPC1B, KYNU, GPNMB, PARP12, ODC1, KCNJ16, ITGA3, KRT18, LPIN1, SOCS2, IRF9,
IL32, EXT1, KLK11, PDGFC, VGLL4, SPRED2, ADGRE5, MAP4K4, ISG20, GADD45A, PLXND1, YBX3, AKAP9, ZMAT3, IFI6, CARD10, FAM50A, RND3, NFATC3, TENT5A, PHLDA2, LBH, COL14A1, PTPRK, PRKCA,
MDK, DST, CD55, MMP7, MLLT11, CRYBG1, RRAD, SPOCK1, MXRA7, MAGEA1, CXCL1, RFTN1, RBM47, FOSL2, SPATA20, TRIB3, WT1, HECA, NXN, NBEA, JAK1, TAPBP, SUPV3L1, TRIM29, SULT1C2,
FOSB, OSBPL10, GCNT3, WDR45, CCL20, MICAL1, SOX4, CP, CSGALNACT1, ABCC3, FTH1, GSDME, PLK2, RIN2, ITGB4, OGA, CDK5RAP3, IGF1R, SLC6A14, PGGHG, ERCC5, TNNC1, RNPEP, KLF4, RRP12,
CXCL8, COQ8A, JUP, STC1, ECM1, VEGFC, TTN, EGR1, DUSP10, PIEZO1, TMEM131L, ZYX, GAREM1, GOLGA8A, GOLGB1, PON2, CYP1A1, MICALL2, PMEPA1, NR4A2, STATH, IFIT3, DROSHA, AMDHD2, PLCB1,
ZC3H12A, TCN1, FXR1, RELB, LYPD1, TNNC2, MARCHF8, PRKD2, GABARAPL1, BASP1, CYTH1, LTBP2, TCIM, SLC2A6, GEM, GALNT2, ACTA1, SERTAD2, IL2RG, TAX1BP3, SORBS2, CD151, IFI44, IGF2BP3, CUX1,
H2BC12, PRKCI, SQSTM1, FBLN1, XPNPEP1, ZNF281, NBR1, TXNRD1, STX4, MBNL2, MUC5B, LAMP1, GALNT7, PLOD3, SGK1, TP53I3, MSLN, PDZK1IP1, HERC6, AUTS2, AKR1C3, MAGEA4, STAT1, ETHE1
